Gene set: mevalonic-acid
Species: Homo sapiens
Database: Harmonizome dataset LINCS L1000 CMAP Chemical Perturbation Consensus Signatures
Set type: small molecule perturbation
Association: gene-small molecule associations by differential expression of gene following small molecule perturbation
Measurement: gene expression by L1000 assay

Decreased expression (1):
NFKBIB
